Bacterial Infection C0004623 human GSE3026 sample 322
Homo sapiens, Enrichr library Disease Perturbations from GEO

Study: GSE3026
Set type: genes differentially expressed in disease samples or models against controls
Resource: http://www.ncbi.nlm.nih.gov/geo/

Up-regulated or higher (385):
SGSH ARHGEF18 DDOST PPIA GSTM1 GNAS XPO6 ELAVL3 PLXNB2 PAK4 GRN GUSBP11 CAPN1 HMGN2 ARF1 STAB1 HNRNPL GTF2F1 PITPNM1 LGALS1 PTPN18 DIAPH1 INPP5D SORL1 GTF2IP1
H2BC21 HLA-J JADE2 RHOA CYB5R3 TRAC HBG2 IMPDH1 NFIX CDK10 MSN PGAM1 ANXA6 DGKA TAX1BP3 ARAP1 PDPK1 ATP5F1A PSMB1 RPS13 CYFIP2 LIPA PRKAR1A PICK1 MAN2B1
MGRN1 PABPC1 PSMA6 ARF3 F13A1 STARD7 RAP1GAP2 DDTL RPL28 LASP1 NFKBIA RASGRP2 CTSA ITGB1 SLC75A1 DPYD DPYSL2 IGHG1 RPL24 ANP32B SUMO3 AP2M1 PLCB2 EIF3B TXNIP
TMT1A CYBB ARVCF NF2 RPS16 RPS5 ESYT1 PF4 UBE2I TKT IGK HBB COPS6 CD302 EEF2 LOC145678 NPIPB3 OTUD4 TSC22D3 ENO1 TPP1 HPCAL1 ADGRE5 IFI30 TALDO1
SPARC CTDSP2 EIF4A1 PGD CEBPA HYOU1 CAPN2 TMBIM6 SH3BP1 LST1 PCBP3 KAT7 HLA-DRB3 RPL4 CLU SLC9A1 PPM1F IGKC PPBP CEBPB LYPLA2 SND1 GPX1 YWHAZ IFFO1
NDUFB8 STX1A C1QL1 RABAC1 LYZ KCTD17 RGS2 TLN1 PTPRC IGHG4 TAPBP FCN1 HLA-DRB4 TMC6 SNX3 OGT CTSD RPL6 DPF2 ATP5ME NAP1L4 PECAM1 CD33 VIM RPS3A
GNB2 RNH1 USP11 RNF44 SYN1 LAMP1 ATP6V0B ACTB PTBP1 UNC5B HLA-DQA1 AP1B1 CLTA LRCH4 IGSF9B GDI1 GMFG MT1B CAMKK2 SEPTIN2 GNS ADD1 NUDT3 GPI JUP
CASC3 RPLP1 MCL1 IL1B ATP6V0C CST3 BECN1 DGKD SYNGR2 AMPD2 CYBA CARS1 EDEM1 ALDOA TNFAIP2 CPNE6 SFI1 FGL2 FBP1 PLEKHG3 MYO1F ARPC1B RPS4Y1 RPS6 GANAB
PLEC RPS9 ANP32A NDUFA1 PPIB NXF1 HLA-DMA RNASE6 CANX EIF3G MYH9 SEPTIN9 BLVRB HK3 GIGYF2 RPL12 GABBR1 RPL10A FKBP15 TPTEP1 VAMP8 FTL PI4KAP2 DENND2B S100A10
TACC1 IKZF1 ZBED1 SNRNP70 PIEZO1 IGHM SELPLG DDX5 SGSM2 PTDSS1 ANXA2P3 NRGN SEPTIN5 DDX17 TOP1P2 ITGA2B EIF3CL CD1D COX8A ADAM19 YWHAB RXRA LTB NCOA4 IQGAP1
NSUN5P2 VCP EEIG1 CSK PABPC4 ADAM15 EIF4A2 BACH1 DMTN RHOD MACF1 GAA PRKCSH FCGRT EIF2S3 ARHGAP45 SUN2 LMTK1 TSPO YWHAH WASHC4 SNORA21 HLA-DMB CLSTN1 IGHA1
RPS2 SREBF2 AHNAK S100A4 KCTD12 FLNA RPS8 TAGLN2 IGLV@ FNBP1 SLC7A7 TRIB2 ODC1 ZAP70 TADA3 CYAT1 EZR USP22 USP19 MYCBP2 CAPG SPINT1 ANAPC5 EIF4G2 TNFRSF1B
MYL6 RERE B4GALT3 ACTG1 TNFRSF14 PSMD2 STK10 ATP5MC1 TMSB4X SLC25A6 CFL1 APLP2 CYTH1 RPS11 GPRIN2 PLXNC1 EIF2AK2 AKAP17A HGS RPL18AP3 CRIP1 NELFB CRLF3 CSNK1D RPL3
LTA4H H2AC6 KRT17 NBPF9 LUC7L3 NPC2 MRPL23 DOCK2 HCK VCAN PRSS22 HMOX1 TBXAS1 EIF4B PRKACG HBA1 PSAP TARDBP VCL GP2 TGFBI JCHAIN HLA-C PPP1CC JAK1
HAP1 ASAH1 CGB3 LGALS9 JTB ITGB2 SUGP2 SAT1 RAB8A GAPDH SLC30A1 PUM2 ACTR2 RPLP0 CHST15 MCM3AP ST6GALNAC4 MOB1A LAPTM5 EFCAB14 PLP2 RNPEP PRPF8 SNRNP200 LINC03124
DEFA3 CEBPD ARHGAP4 VOPP1 CBFB FEV SRSF2 ATP6V1B2 OAZ1 CLCN7

Down-regulated or lower (215):
IFI6 RPS29 RPL11 RPS19 CD74 RPS14 IFITM3 IFIT3 CD53 S100A11 RPS28 ARR3 H3P6 IFITM2 RPL41 MX2 CD48 PRF1 CD7 ARHGDIB ARHGDIA TYMP PLD3 RPLP2 FAU
RPL7 EEF1A1 WBP2 COX6C RPS20 RPL34 NKG7 ANG RPL18 HLA-A MT1F H1-10 HLA-DPA1 ZFP36 RPL14 RPL27 SRSF3 RPS4X RPS3 RPL15 RPL10 UTF1 CRTC1 RPS7 HIC1
LSP1 PTGES3 IER2 RPL19 RPL23A PFDN5 HSP90AA1 IL32 GNLY CACNA1B KLHDC3 CCNI FTH1 RPL37 S100A9 RPS23 MNDA RPL30 FCGR3A HOPX HNRNPH1 LITAF SPI1 RPS27A TRAJ17
SRGN ISG20 RPL29 ALOX5AP EEF1B2 CCR1 LGALS2 CFD RBM3 CST7 LTF SMO GZMA CD99 RPS24 ATP6V0E2 RUNX3 RPS15 GBP1 IFI44L NACA CD8B RPL36AL HSPA8 NMI
FKBP8 S100A8 CALM3 RPL38 MADCAM1 IRF7 BTG1 HLA-DRA FCMR HLA-DPB1 RPS12 EIF4H CCL5 EEF1A2 LRRC14 IFIT1 ADGRB1 RPL5 RPS17 TLE5 IL2RG TSC22D4 GZMH RPL21 ITM2B
HLA-F MT1M COX6A1P2 FOXG1 CD3D EIF3F RPL36A GZMK EEF1D PTMA XCL2 RPL35 HLA-E ZYX UBE2L6 RPL9 RPS25 TPT1 ARPC3 ERH KLRB1 LOC100510519 ZFP36L2 RPS27 SERPINB7
RPL27A LY6E COX4I1 ISG15 PLAAT4 CD8A MX1 RACK1 ZMYND10 CD3E LOC642817 BST2 CD2 GZMM CALR ARPC2 ARF6 ETFB PSMB9 COX7C KIR3DL1 TNFSF10 CORO1A RNF167 RPL13A
MID1 SLC39A8 ATP11A UCP2 GRIN2C AP3B2 RPS10 CLEC2B TYROBP RPL31 GZMB NME2 SLC67A1 IFITM1 RPL37A TPM4 RPL32 CTDNEP1 RPS21 RPSA2 HNRNPA1 TMSB10 RPS15A SERPING1 MMP9
TARP HMGA1 YBX1 ZNF117 TRBC1 RPL23 RAC2 UQCRB MYL12B SLC5A5 PTPRCAP PSME1 GPSM3 CTSW RPL8
